Screen: Cell-essential genes and growth restrictive genes in NALM-6
Species: Homo sapiens
Database: BioGRID ORCS
Description: Genes with a negative log-fold change are essential in a B-ALL cell line, genes with a positive log-fold change confer a proliferative advantage upon KO in a B-ALL cell line
Cells: NALM-6 (Pre-B Acute Lymphoblastic Leukemia Cell Line)
Setup: Timecourse, 14 Doublings
Phenotype: cell proliferation
Library: Human Improved Genome-wide Knockout CRISPR Library (CRISPRn, knockout, Cas9)
Format: Pool, positive and negative selection
Genes scored: 1222
Analysis: MaGeCK
Study: Lalonde ME (2023), PMID 36134452

Hits (1222):
ABCE1, H2BC7, AHCY, BCL2L2-PABPN1, EIF4A3, NEDD8, POLD2, LYRM4, GABPB1, BANF1, DTYMK, MARS2, RPL37A, TIMM13, PHB2, CPSF3, DKC1, ISCU, RPL13, IMP3, WDR74, NUDT21, RPL8, RPS20, RPS29,
GART, RPAP1, H2BC11, DUT, POLR2E, HSPD1, PUF60, COX6B1, RPS19, MTHFD1, SF3B5, MARS1, NOL6, CDC7, TSR2, SNRPA1, RPL15, TXNL4A, RUNX1, PISD, RPS8, RPL18, AURKB, POLR2H, H2BC9,
RPS14, DHDDS, TIMM10, RPP25L, RPL23, ATP6V0C, SNRPD3, TSLIG1, CTDP1, RRM1, NAMPT, NMNAT1, NARS1, LAS1L, FPGS, SBDS, PPWD1, RPS15A, ACTL6A, PSMB3, PHF5A, SNU13, H2BC4, GGPS1, ASB3,
RAD51C, CDC27, RPS6, NHP2, IARS1, RPL13A, RPL4, PPP2CA, CFL1, PDPK1, WDR33, PSMA7, TYMS, RPL7, GMPS, ADSL, RPL27A, FARS2, XRCC3, CTPS1, GTPBP4, RPS23, TPI1, EEF2, HARS1,
NOP16, YARS1, TUBG1, UMPS, TUBB, CAD, TINF2, SOD2, SRSF1, RAD51, POLR3B, HSPA9, RPS5, PRIM1, DARS2, CDC23, POLR2A, PCNA, LSM2, LARS1, PPCS, XRN2, UBL5, RPA3, GAPDH,
RPL36, RPL31, AARS1, MDN1, PSMG4, SNRPD2, TOMM22, SNRPF, ATP6V1B2, KRR1, PGD, POLR2L, VARS1, TIPIN, RPF2, GPX4, WDR18, UBE2D3, SRP19, ERH, SARS1, EIF5A, H2AC14, PLK1, DBR1,
DIMT1, KARS1, CARS1, DNM2, PRPF38A, PAK1IP1, RPL5, RPS2, UBE2I, TUBA1C, TONSL, ARL2, PELO, GINS2, DDX54, HSPA8, RPP38, SNRPD1, WEE1, UTP20, TIMM9, TPT1, RFC5, TXNL4B, WDR77,
NVL, GARS1, CCNK, DLD, NSF, TUBA1B, RPP21, PSMD12, LIG1, RPS11, CLP1, LONP1, H2AC15, BUD23, DAD1, BUD31, UBTF, SART3, PHB1, TTI1, CCT7, CSE1L, EIF2B4, DAP3, IPO11,
TOP3A, NPM1, RBBP4, RPS9, TAF6L, DDX10, RPS3, EIF6, LSM4, BCS1L, TTC27, QRSL1, EIF4A1, SMU1, RPS7, ELOC, TEN1, DNAJC9, PYROXD1, POP1, DHODH, OGT, SPC24, RPL19, SSU72,
RPS21, MFN2, TFAM, CDIN1, NFS1, MTG2, BIRC5, KAT8, RPL27, PSMD2, GTF2A2, TRAPPC3, PGAM1, RPL18A, ELOB, SMC1A, BCCIP, MAD2L1, ESPL1, RFC4, DYNLRB1, UTP23, OIP5, ENY2, MED31,
SLC25A19, OSGEP, PRMT1, PMPCB, CDC16, PPP4C, ANKLE2, PPAT, EEFSEC, CSNK1A1, WDR82, VPS28, FARSB, SMC3, COPA, DHX9, PSMA5, VMP1, CNOT3, MRPL38, DDX18, PTAR1, THG1L, USP7, CDK1,
H2AC17, WDR55, PSMA3, ALG1, MAT2A, POLR2C, RPS16, DHX33, IMPDH2, TIMELESS, CBFB, MRPS21, TP53RK, COPS5, SARS2, POLR3A, HINFP, HYOU1, NHLRC2, SUPT4H1, CMPK1, LUC7L3, MRPL57, NRF1, SLC7A1,
RTCB, TRMT6, LRR1, KIF23, SSRP1, MRPL23, ERCC3, LARS2, CRCP, RPE, DPAGT1, GPN2, COA5, LIAS, NCBP2, SPOUT1, EIF3I, DNM1L, TXNRD1, HMGCS1, NUBP1, TARS2, CDK6, PARS2, SPC25,
ARIH1, TRMT112, SMC6, GNL3, POLD1, H4C11, DNAJA3, PRPF19, NOP56, RCL1, MCM2, SMARCA5, VARS2, RACK1, POLR2F, BCL2L1, CDC123, SYK, PAICS, MRPL47, SS18L2, RPL10A, THOC2, POP7, TUFM,
RBX1, H2BC5, AAMP, PRPF31, HSPA5, GUK1, HNRNPL, CHMP4B, PGS1, ATP5F1A, PSMD11, RANGAP1, SF3B4, SNAPC2, POLR3H, PSMB4, UBE2G2, RTF2, MAX, COQ4, NCAPH2, VCP, VHL, DNLZ, DTL,
MRPL41, TAFAZZIN, STK11, NDUFS2, ELP3, MRPL17, HEMK2, WARS1, PSMA4, GPI, PES1, CHMP2A, OTUB1, GNB1L, CCT4, MCM6, ATP5F1B, NUP37, SDE2, POLR2D, SF3B6, OPA1, POLR1F, UBE2M, PCYT1A,
DHPS, PDCD2, MLST8, SHMT2, BCL2, GTF3C5, SRD5A3, GMPPB, GRPEL1, VMA21, POP4, RPL35A, ATP6V1E1, PMVK, H2AC12, GCLC, XRCC2, TRRAP, TADA2B, PRPF8, UBA52, DCPS, ATR, PRELID1, NRBP1,
PWP2, SNAPC4, MAK16, CHEK1, PPIL1, TBCB, PSMD6, POT1, NUBP2, EXOSC4, PAX5, TOP2A, ACO2, PFN1, NAT10, SMARCB1, RMP64, PSMA6, PPCDC, SEPSECS, MED20, ATP6AP2, RPS24, DDX47, PSMB6,
PSMA2, TTC4, COA7, GABPA, H3C13, SUPV3L1, SUPT6H, NDUFA13, SYVN1, RUVBL1, DDX20, AIFM1, CDC42, SNRNP35, H2AZ1, ATP5F1D, RUVBL2, XAB2, PGK1, NKAP, CDK9, CIAO3, MED23, LETM1, SAE1,
RFWD3, ABCB7, RPA2, RRP12, CLNS1A, OGDH, WDR43, CCND3, TOMM40, EIF5, MCL1, TRNT1, PDCD11, PPA2, RANBP1, SRBD1, NOL9, PGGT1B, POLR2B, GINS1, UPF1, NDUFA3, PRMT5, NUTF2, ANAPC1,
ABT1, RPS13, MYC, SEC13, TNPO3, LDB1, CTNNBL1, DDB1, YRDC, LSM7, NELFCD, MANF, SRSF2, GPN1, MRPS25, CENPW, ATP5PB, ZNF559, TRUB2, DMAP1, CD79A, SAP18, DHX16, NRDE2, CENPM,
PCYT2, RPL35, RPLP2, LTO1, TUBD1, TELO2, RTEL1, DDX55, NAA20, ATIC, ATP6V0D1, PSMC4, PDRG1, SMC2, POLRMT, SLC2A1, CDC20, DR1, CENPN, NDUFB5, AP2S1, DCTN6, H3C14, CTCF, FH,
UBE2T, CPSF4, WDR24, IGBP1, MRPS18A, SLC35B1, HSD17B10, H2AB1, SEPHS2, EIF3F, PRPF38B, DPH3, IGLL1, SMC5, PSMB1, TRNAU1AP, PRC1, SNUPN, NDUFC2, CDIPT, HNRNPM, GLRX5, PMPCA, CCAR1, EIF4E2,
OXSM, YARS2, CDT1, PTPN23, EPRS1, MRPS24, ZNF143, CDC37, RER1, RPUSD4, PRPF4, ALG11, ELAC2, POLR1B, POLA2, FEN1, HNRNPK, NUS1, EIF1AD, INTS11, EIF3D, PA2G4, CHKA, FOXO1, POP5,
HEATR1, SNRPB, KCTD5, PKM, STRIP1, RRP1, DIS3, GINS4, RPL11, U2AF1, MVK, MRPL21, CINP, SF3B2, GPKOW, NDUFA2, NOC4L, EIF2B5, EIF1, NSMCE2, SAMD4B, SPCS2, ANAPC10, SUPT16H, SBNO1,
HTATSF1, GTF2E1, CEBPZ, ELOF1, NDUFB3, WDR48, MRPS33, MRPL44, PSMC2, SNF8, MRPL53, NUP155, XPO1, ROMO1, PFDN2, TTC1, POLR2G, RINT1, ZWINT, FLVCR1, STUB1, SNRNP200, NUP88, SAMM50, HUWE1,
MATR3, UFD1, ATP6AP1, PAFAH1B1, HCFC1, TRMT5, CHCHD4, YKT6, EFTUD2, SDHAF2, SDHC, TWNK, FAM50A, MED14, FBL, MRPS26, RRN3, MCM5, ATP5MF, MCM3AP, UXT, SAP30BP, INTS9, EIF3H, RBM22,
MRGBP, COPB2, MBTPS1, NCAPG2, FNTB, BUB3, HAUS7, INCENP, U2SURP, RSL1D1, GEMIN8, PSMD4, BRF1, RBMX, TRMT10C, IRF4, UBA1, PMF1, RNPC3, TCERG1, ERGIC1, SLC25A32, UBE3D, NIFK, FAU,
ARFRP1, PSMD3, NDUFS7, ZBTB11, MAD2L2, TBL3, TAMM41, COA3, LSM10, ZRSR2, CPSF2, IMP4, HDAC3, NSMCE3, NAA25, CEPT1, ARMC7, EIF3A, RAE1, UBE2L3, CAPZB, PRPF6, THAP11, METAP1, CD79B,
DDX49, GET4, PGM3, CHCHD1, SLC16A1, FNTA, FDPS, NLE1, DDX51, SF3B3, TFB2M, RRS1, MRPL10, EBF1, ARID1A, RBM25, TAF6, NSL1, MDM4, RBM14, ECD, FANCD2, RBBP5, DYNC1I2, HAUS6,
FARSA, SPDL1, SETD1B, ATP1B3, SNRNP40, ATF4, STX5, MTOR, RFC2, METAP2, DDX5, H3C11, TRA2B, MRPS27, PDSS1, ATP5MG, ENO1, PSMB2, TFRC, VMA22, NUP214, PNN, MVD, ZBTB2, FLCN,
PDXK, NCAPD2, EXOSC6, COPS4, ERCC2, EIF3J, PABPN1, ILF3, SLC25A26, RHOA, NFU1, GNL3L, RRP9, MRPS11, RTN4IP1, PCID2, HSD17B12, SLC4A7, SYF2, BOP1, IPO13, UTP6, EXOSC9, GET3, THOC6,
SDHA, SEC61A1, SNRNP25, PSMB7, TUT1, CENPE, U2AF2, MED25, COX20, PABPC1, MRM2, MCM7, PAF1, ACIN1, WNK1, TSC2, ATP13A1, TCF4, MPDU1, CIAO2B, BRD4, MRTO4, VRK1, FDXR, PTCD3,
PRORP, SMG7, RAD51D, RAD9A, MRPL4, NUP85, TBP, NDUFA11, RPIA, MRPS12, TUBGCP4, GEMIN7, DCAF15, TUBGCP3, MOCS3, TBCD, CPSF1, ATP5PO, ALDOA, POLD3, EIF2S3, AP2M1, XRCC5, MRPL43, POLR1H,
MRPS16, UBE2J1, IK, SYNCRIP, RPLP0, BRF2, HNRNPU, FNIP1, SRM, MRPL28, PAM16, UAP1, CFDP1, HSCB, ZBTB35, FBXW11, SCO2, MTG1, TADA1, GRWD1, DPY30, GTF2I, MSTO1, PSMC3, USP39,
TADA3, NCAPH, WDR36, MRPL34, SYS1, AARS2, SUGP1, EP300, MED12, YJU2, TRMT61A, COPG1, TSR1, RPP30, MRPL27, ACSL4, MRPL55, ECSIT, SIN3A, TRAPPC5, PPP1R15B, KDM2A, EBNA1BP2, TAF8, ALG2,
COX4I1, GSPT1, NGDN, CRLS1, CCNH, NIPBL, METTL17, EFL1, IBA57, CPSF6, RPL28, MAD1L1, NPLOC4, PPP1R8, PIK3CD, BRPF1, WDR70, FOXRED1, TAF5L, MED27, SUPT20H, KPNA2, CLASRP, CTU1, NAA50,
PPP1R10, MRPL3, ATXN10, CYC1, NDUFS8, NOL12, NAPA, NDUFB7, NOP58, MRPS5, NDUFAF7, SLC19A1, URB2, H3C8, MED13, PPIE, DHX30, TCF3, PTPA, POLA1, PPAN, NCAPG, PFAS, SF1, METTL3,
NDUFB8, ACTR8, POLR2I, RBBP6, HYPK, SFXN1, TUBGCP2, CCM2, VPS16, RNASEH2A, EIF4G1, DDX23, MIOS, MTPAP, NOP9, NUDC, RPLP1, PKMYT1, DNMT1, GIGYF2, CDK13, SRCAP, TOPBP1, RAD21, SNAPC1,
RNF4, ALYREF, ANAPC4, URI1, AIRIM, ZNF574, WDR83, EFR3A, MRPS22, WDHD1, TAF1, CCNA2, NXT1, NCAPD3, HDAC8, UBA3, SMARCE1, STEEP1, PCBP1, PEDS1, TOMM70, MED30, SUPT5H, HK2, VPS72,
ANAPC2, SMG5, SUZ12, LAMTOR2, SLC20A1, VPS53, YY1, TAF1C, MEPCE, NDUFB9, ABCF1, HIRA, MIMS1, LAMTOR4, RPN2, EXOC3, KAT5, MRPS2, NPRL2, MRPS18B, MRPL32, MTRFR, BPTF, FANCB, WDR20,
COX11, TICRR, DHX37, NDUFV1, DNAJC17, DOHH, USP8, GATB, MRE11, RBM19, SACM1L, EAPP, SMG6, ZNF335, CHMP6, NPC1, CTC1, MRPL52, RANBP3, SINHCAF, NSMCE1, PELP1, ERAL1, NDUFA6, MTO1,
CTR9, AKIRIN2, NAA30, NDUFAF3, MIPEP, NUP62, NDUFS1, MED16, SMS, SRSF11, CHD8, EIF3G, VPS51, DHX35, ELL, GTF2H4, CENPC, MRRF, FDX2, NUCLEOLIN, KMT2B, MRPL19, LIPT2, PSMG3, RAB10,
VPS39, NDUFB4, TMEM258, AFG2B, INTS5, GATC, MRPL12, GTF3C1, OTUD5, WSB2, ALG12, NIP7, ARGLU1, NUDCD3, CCDC137, POLR1E, ZBTB17, UBE2K, RPTOR, DHX29, MEN1, NSUN4, BSG, DAXX, DMAC2,
MTHFD2, LSM12, INTS7, DLST, CNOT1, NELFB, GINS3, KAT2A, NDUFB11, RTF1, GEMIN4, PRR12, PI4KA, UNC45A, STRAP, TSR3, CSTF3, AFG3L2, USP36, BANP, DPH1, AGPAT2, DCTN3, BUD13, SKP2,
ANLN, AGPS, MED26, MRPL9, DDX39A, CXXC1, CHTOP, CSNK2B, RNF8, BRCA2, HMGCR, FBXW7, TMEM185B, GTF2H1, SPRTN, DCTN4, SCD, TANGO6, MRPL24, NOL11, TTI2, UTP25, NOP2, HAUS1, FLII,
GFER, ATMIN, TEDC2, SH3GL1, SYMPK, PGP, DDX27, CEP350, EDC4, XPO5, MED22, TAF10, PHGDH, ATXN2L, SLX4, GEMIN2, CIT, TFIP11, NDUFB2, CARM1, NOL7, AQR, RERE, POLE, COX5B,
PTPMT1, UQCC1, NPC2, H3C2, PAXBP1, SNRNP70, REXO2, GTF2F1, NAA35, SRPRB, ZC3H8, ACLY, POLE4, RABL2B, RABIF, EP400, FAR1, VPS18, BRMS1, DDA1, NONO, DICER1, RNF7, MECR, HGS,
MCRS1, TRIM28, GTPBP8, PRKCSH, RNGTT, MED9, INTS15, ATXN7L3, ANAPC11, ARHGEF1, BCORL1, B3GALT6, CHST11, P2RY8, FBXO33, SLC7A11, RREB1, TMEM131L, RIC8A, TBC1D4, VPS37B, TGFBR1
